Gene signatures from one study (part 3 of 4)
Organism: Homo sapiens
Source: MSigDB 2026.2.Hs, chemical and genetic perturbations

473 genes: EPB41L5, NNMT, ANXA2, GNPTAB, TIPE2, BOLA2, BANP, AR, GAK, TSHZ1, GNAI2, IPO11, SNX25, WHAMM, SLC35B1, BAX, FLNA, CEP44, HADHA, DUS2, IMMP2L, FTO, ZNF257, ZBTB4, ARK2N, NFAT5, NCK2, FPGS, AKR1C2, GTF2H5, PHF20L1, CPVL, TXN2, RRAGB, COPS5, ACAP2, NT5M, IPP, MARCKSL1, BAG6, CDC7, POLR2B, H3C13, COPS6, NEDD1, USP38, SMC4, AKR7A2, SNX5, TMEM175, PHTF2, MEX3C, NUP35, PHACTR1, DVL2, CCDC150, DUS3L, RELT, CCNE2, LYSMD3, MCM2, LBX1, ZNF224, NFRKB, ZBTB45, DUSP23, MSGN1, AKNA, IFT25, GRK6, UBE3A, BTG2, ORC6, XRCC3, RNF114, NUSAP1, HOXC11, OVOL3, MAP4K1, MAGOH, ANKLE1, DBF4B, TADA2A, FAM193A, ISYNA1, TMEM54, SH3BGRL, SGO2, MTCH1, CD3D, WDR33, HDDC3, TSHZ3, APOBR, BIRC2, SOS1, ACOT13, CBFA2T2, ZNF727, STK35, SLC2A11, TFAP2C, UCP2, PML, SLC4A2, AK3, CCDC136, ARF5, PDIA3, UNKL, TTC17, OGA, POLR2D, H2AC11, PFDN2, EGLN1, STX5, PHKA2, SOX15, DEPDC1, ZNF551, PTGES2, PDCD2L, CENPV, API5, CHDH, TRIP4, ESRRB, MOB3B, H2BC18, TWSG1, NEDD4, CRCP, SSRP1, CWC27, LEF1, RHOXF1, IGBP1, GPSM1, PKP3, ATP5MC3, ZNF282, ANKRD16, INKA2, SOSTDC1, CAPN7, TTC7B, NUDT14, ESPN, ZMYM6, MTBP, RIPOR1, ADARB1, KHDC4, PPIE, RASGRP2, ATP6V1E1, PTGR2, HIF3A, ZNF479, TTC38, AGRN, DYNLL1, USP14, TUBB6, HMGN3, JTB, INPP4A, KLHL11, GSK3A, SSBP3, HES7, PGAP6, DLG1, EVL, UBAC2, OGFR, DHRS12, INSIG2, ATXN7L3, MYB, BMAL2, USP5, BBS4, PPP1R16A, ARL3, KIDINS220, RAB13, ZNF664, PPP1R12C, PEG3, NCAPH2, TRIM23, ORC4, CCNF, OAZ1, NDE1, RPL10A, TXNDC11, DCUN1D2, PCGF5, MED18, NSMF, ZNF684, SMAD5, GMFB, TPGS1, LBH, GID4, HMGCR, TPM3, TCEAL8, PIGX, APEH, NICOL1, KIAA2013, RPRD2, SLC1A5, HEXD, GTPBP1, FBXW9, SH3GL1, ZNF789, TMEM161A, KLF6, RFC4, PRXL2C, DALRD3, FOXS1, DNM1, DMRT3, RPAP2, MZT1, CHMP7, AHCTF1, CDC6, NCKAP5L, PICALM, REPS1, SLC6A8, CSTF1, CAMK1, TROAP, MCL1, CRELD2, PVR, MAP3K11, DHCR7, AVL9, CSNK1G3, ANP32B, NUDT21, ZNF529, PDS5A, RPL11, CPT2, ATG3, TBCK, AMN1, MTMR14, CDKAL1, NUDT19, FAABTP, SLC39A10, GINS1, EPB41L2, STX3, DDX41, TRAF7, ZNF22, TFG, SWSAP1, TOPBP1, DHRS2, ACTR10, ARHGEF12, ARHGEF9, KIF3B, CRAT, PIGF, MID1IP1, ABCC5, AP1G2, CDC45, SPECC1L, SPDYE2, ZNF557, SCAP, ALDH16A1, SCRT2, DUXA, IKZF4, ZIC3, MRI1, HYAL2, STX10, WDR45B, SORT1, NDUFA2, CCT8, POLG, ABHD16A, ZNF678, SPIN1, RNF182, DEPDC7, TOR3A, DHX9, SRGAP2, RABEP1, ZNF655, GPN3, MCM3, ZNF222, NLRP2, DCUN1D1, H2AC13, GOLGB1, SFXN5, ELOA, LBR, MICB, CNNM3, STK17A, TTC8, NR6A1, LYRM2, MLLT6, DNAJC1, ZNF331, HSFX1, CHD1L, F2R, MATK, NME1, METTL13, GTF2IRD2B, AGFG2, ZNF2, FOXA2, DNAJB9, NEUROG2, HNF1A, DONSON, DOLK, PDE12, PEBP1, APH1A, UXT, BCL7A, ZNF490, CSRNP3, SCAF11, ATP2B1, ZNF415, AKAP19, RPL22, EIF5A, PRDX3, ZNF782, HOXB7, EXOC7, COPS3, ZNF853, MAST4, SPPL2B, RAB32, STRIP2, TANGO6, SPTAN1, DNMT1, INPP5B, GINS2, IGF2BP3, ORC1, RHOBTB1, TRUB2, EEF1A2, FOXP4, SEPSECS, DMAC2L, TGIF2LY, ZNF211, SDHD, C2orf42, TSPAN3, RMDN1, TICRR, GINM1, SLX9, CCDC74A, TCF7, DCPS, EMC10, TEX261, ZDHHC14, ZBTB43, IGF2R, MCM6, DNASE2, EFCAB14, NUDT16, CST3, FAM78A, CEP152, PCNA, TBCA, ELOB, ZNF182, DDX28, SECISBP2, NT5DC1, HOXA6, SPNS1, CALR, DIS3L, POMT1, IPO8, UBAP2L, SCRIB, ATXN1L, EYA3, SOX8, ZNF721, ZNF461, ZNF189, DBF4, GMPPA, NDUFAF1, COMMD3, CSE1L, TAF1C, SLC35D1, ZNF354C, DOCK7, TSLIG3C, RPL8, TP53BP1, GOLGA6L1, NUBP1, SNAPC5, DMRTA1, UHRF1, FNDC4, YIPF3, DCTN5, TLX1, SP100, HOXD12, DENND4B, ISOC1, VRK2, OSBPL3, TMEM120B, TRIM21, MAEA, ZNF410, ZFP36L1, SSH2, ITPR2, TIPE1, ELP3, ORMDL3, PPARD, PPP2CA, BLM, GINS4, PRPF40B, BCKDHB, GINS3, FOXG1, ATAD3B, EIF4G3
These are: Genes whose depletion leads to accumulation of cells in G2/M (pVal < 0.05) in K562 Repogle et al., 2022 reanalyzed with Velocycle from Lederer et al., 2024 Source: TableS4_PerturbSeq.xlsx.
Set name: PULVER_FOREY_PERTURB_ACCUMULATION_G2_M

1102 genes: AARS2, AATF, ABCB7, ABCE1, ABCF1, ABCF3, ABHD14A, ABHD6, ACACA, ACAD10, ACBD5, ACIN1, ACLY, ACO2, ACOX1, ACSS2, ACTN4, ACTR2, ACVR2B, ADAM10, ADNP, ADNP2, ADO, ADRM1, AFG2A, AFG2B, AGBL5, AGO1, AHCY, AHSP, AIG1, AK4, AKAP1, AKIRIN1, AKT2, ALDH1B1, ALDOA, ALG11, ALG2, ANKMY2, ANKRD13C, ANKRD13C-DT, ANKRD13D, ANKRD39, ANKRD49, ANXA3, AP1B1, AP4S1, APH1B, APOBEC3C, ARFGEF1, ARGFX, ARHGEF18, ARIH2, ARL17A, ARL5A, ARL8A, ARMC8, ARPC5L, ARRB1, ASAH2B, ASB3, ASCC3, ATF1, ATG5, ATL3, ATP13A3, ATP2A2, ATP2C1, ATP5F1A, ATP5F1B, ATP5F1D, ATP5ME, ATP5MF, ATP5MG, ATP5PD, ATP5PO, ATP6V0D1, ATP6V1B2, ATR, ATRIP, ATXN2L, B4GALT1, BABAM2, BACC1, BCAS2, BCAT1, BCCIP, BCL10, BCL11B, BCR, BCS1L, BDP1, BET1, BFAR, BGLAP, BHLHE40, BLTP1, BLZF1, BMPR2, BNIP1, BOD1L1, BOLA1, BRCA2, BRIX1, BRPF1, BTBD7, BTN2A2, BUB1B, BUB3, C16orf95, C1QBP, C20orf203, CA5A, CAMLG, CCAR1, CCDC116, CCDC50, CCDC6, CCDC71L, CCDC92, CCNB1IP1, CCND3, CCT3, CCT4, CD320, CD46, CD47, CD81, CD99, CDC34, CDIPT, CDK11A, CDK2AP2, CDK6, CDS2, CENPC, CEP85L, CEP97, CERK, CERS6, CES2, CHCHD4, CHERP, CHM, CHMP3, CHMP5, CHMP6, CHORDC1, CHSY1, CIAO2A, CIAO2B, CINP, CITED2, CKAP5, CLASP1, CLDND1, CLK3, CLNS1A, CLTC, CLU, CMC4, CMPK2, CMTM4, CMTR1, CNOT3, COA5, COG2, COG4, COG8, COMTD1, COPE, COQ4, COQ5, COQ6, COX11, COX14, COX15, COX4I1, COX7A2L, CPSF6, CRBN, CREG1, CRTC2, CRYAB, CSNK2B, CTBS, CTR9, CTSB, CTSD, CTSS, CUL1, CXXC1, CYBA, DAD1, DARS1, DBR1, DDOST, DDX17, DDX19A, DDX20, DDX21, DDX39B, DDX47, DDX56, DDX6, DECR2, DENR, DFFA, DGCR8, DGKD, DHDDS, DHRS3, DHRSX, DHX15, DHX30, DHX36, DIAPH1, DLG5, DMTN, DNAH14, DNAJA1, DNAJA3, DNAJC11, DNAJC19, DNAJC7, DNAJC8, DNASE1L1, DNMT3A, DOHH, DOLK, DPH2, DPPA2, DPYSL2, DRAP1, DSTYK, DYNC1LI1, DYNLL2, ECI2, EED, EEF1G, EEF2, EEFSEC, EGFL7, EHBP1L1, EHMT2, EIF1AX, EIF2B1, EIF2B2, EIF2B3, EIF2B4, EIF2B5, EIF2S1, EIF2S3, EIF3D, EIF3E, EIF3F, EIF3H, EIF3L, EIF3M, EIF4B, EIF4E, EIF4EBP2, EIF4G2, EIF5A, ELAVL1, ELF4, ELP5, EMC4, EMC7, EML3, EPAS1, EPHX2, EPRS1, EPS15, EPS15L1, ERCC2, ERCC3, ERF, ERMP1, ESS2, ESYT2, ETF1, ETFB, ETHE1, ETS1, ETV4, EVX2, EXO1, EXOSC2, EXOSC3, EXOSC4, EXOSC7, EXOSC8, EXOSC9, F2RL3, FAM117A, FAM219B, FAM53C, FAR1, FARSA, FARSB, FASTK, FBXO41, FBXO6, FCER1G, FGFR1, FJX1, FKBP9, FMNL1, FMR1, FNIP1, FOXD1, FOXI3, FOXJ3, FOXK1, FOXP1, FSAF1, FTSJ1, FUCA2, FUNDC2, FURIN, FXR2, FZD3, GAB2, GADD45GIP1, GALK2, GALM, GALNT5, GATAD1, GATAD2A, GBF1, GCM2, GCOM1, GEMIN4, GEMIN5, GET1, GET3, GFER, GFM1, GFPT1, GJA3, GLB1L2, GLE1, GLRX5, GLUD2, GLUL, GNB1L, GNE, GNG10, GOLT1B, GOSR2, GOT2, GP1BB, GPBP1, GPN1, GPN3, GPR107, GRHL1, GRPEL1, GRSF1, GSK3B, GTF2A2, GTF2E1, GTF2E2, GTF2H1, GTF2H2, GTF2H3, GTF2H4, GTF3A, GTF3C2, GTF3C3, GTF3C4, GYPC, H3C12, H4C14, HAPSTR1, HARS1, HBD, HBS1L, HECTD4, HERC1, HGS, HIF1AN, HIGD2A, HIP1R, HIPK1, HJURP, HK1, HMBOX1, HMCES, HMGB3, HNRNPA0, HNRNPL, HNRNPM, HNRNPUL1, HNRNPUL2, HOXB2, HOXB3, HOXB9, HOXC8, HOXD11, HOXD8, HPS5, HS6ST1, HSCB, HSD17B12, HSF1, HSF2, HSP90B1, HSPA14, HSPA5, HSPA8, HSPA9, HSPBP1, HSPD1, HSPH1, HUS1, HYPK, IARS2, ICE1, IDH3B, ILRUN, INO80B, INTS1, INTS11, INTS2, INTS3, INTS5, INTS7, INTS8, INTS9, INTU, IPO13, IPO9, IQGAP3, IRAK4, IRF2BP2, ISCU, ITPRID2, JPT1, KANSL2, KANSL3, KARS1, KAT8, KDM1A, KDM3B, KDM5C, KDM8, KIF15, KIFAP3, KLF1, KLF8, KLHL20, KNTC1, KRIT1, L3HYPDH, LAMTOR2, LARS1, LDB1, LETM1, LLGL2, LMO2, LMX1A, LONP1, LRRC37B, LSM2, LSM4, LSM5, LSM6, LSM7, LUC7L3, MAD2L1, MAN2B1, MAP1B, MAP4, MAPKAPK2, MAPKAPK3, MAPRE3, MARS1, MARS2, MAU2, MBOAT2, MBTPS2, MED1, MED10, MED11, MED12, MED13, MED16, MED17, MED19, MED22, MED24, MED29, MED30, MED4, MED6, MED7, METAP2, METTL14, METTL22, MICALL1, MICOS10, MIER1, MIF4GD, MINPP1, MIOS, MIS12, MKRN3, MLST8, MMADHC, MNAT1, MOB4, MPV17, MPV17L2, MRGBP, MRPL13, MRPL17, MRPL18, MRPL19, MRPL22, MRPL24, MRPL27, MRPL28, MRPL3, MRPL34, MRPL36, MRPL38, MRPL39, MRPL42, MRPL44, MRPL46, MRPL50, MRPL55, MRPS11, MRPS17, MRPS2, MRPS23, MRPS24, MRPS26, MRPS27, MRPS28, MRPS33, MRPS34, MSH2, MSH5, MTHFD1, MTMR1, MTMR2, MTOR, MTR, MTREX, MTX2, MYBBP1A, MYBL2, MYC, MYCBP2, MYF6, MYO1D, MYO9B, MZT2A, N4BP1, N4BP2L2, NAA15, NAA20, NAA25, NAA38, NACA, NACC1, NAMPT, NAPG, NARS1, NARS2, NBAS, NCAPG, NCBP2, NCKAP1, NDRG2, NDUFA3, NDUFAB1, NDUFAF3, NDUFB10, NDUFB2, NDUFB3, NDUFC1, NELFA, NELFB, NELFCD, NELFE, NFATC3, NFIX, NHEJ1, NHLRC2, NIP7, NIPSNAP1, NKAPD1, NKIRAS2, NKX2-5, NKX2-6, NKX3-1, NKX3-2, NOL8, NOMO1, NOP58, NPC2, NPLOC4, NR2F2, NRL, NRM, NSL1, NSUN4, NT5C2, NTPCR, NUDCD3, NUDT15, NUDT21, NUF2, NUMA1, NUP133, NUP54, OGFOD1, OR7A10, OXA1L, OXR1, PA2G4, PABPN1, PAF1, PAFAH1B3, PAICS, PAM16, PARPBP, PARVB, PBRM1, PCBD1, PCNX3, PCYT1A, PCYT2, PDAP1, PDCD7, PDHB, PDIA4, PDPK1, PDRG1, PELI1, PELP1, PET100, PEX1, PEX13, PEX19, PEX2, PEX6, PFDN1, PFDN6, PFKL, PFN1, PGAM1, PGK1, PGM3, PGS1, PHB1, PHB2, PHF23, PHKG1, PIAS3, PIGB, PIGM, PIK3C3, PIK3R1, PIP5K1A, PITX3, PKN2, PKN3, PKP3, PLA2G15, PLAUR, PLCB3, PMF1, PMPCA, PMPCB, PNISR, PNPT1, POFUT2, POGLUT3, POLG, POLG2, POLL, POLR1H, POLR2A, POLR2C, POLR2F, POLR2I, POLR2M, POLR3B, POLR3C, POLR3F, POLR3K, PON2, POP4, POU3F3, POU6F2, PPA1, PPAN, PPFIA1, PPFIA3, PPP1CA, PPP1CB, PPP1R16B, PPP1R26, PPP1R37, PPP2CB, PPP2R1A, PPP2R5A, PPP3CC, PRADC1, PRCC, PRDM14, PRDM4, PRDM6, PRELID1, PRELID3B, PRKAR2A, PRKCA, PROS1, PROSER2, PRP4K, PRPF40A, PRRC2A, PRSS57, PRUNE1, PSKH1, PSMB1, PSMB2, PSMC1, PSMC2, PSMD11, PSMD13, PSMD4, PSMD6, PSMD7, PSMD9, PTCD1, PTCD3, PTGES3, PTPN11, PTRHD1, PTS, PYURF, RAB11A, RAB11FIP1, RAB18, RAB28, RAB8A, RABGEF1, RABGGTA, RAC3, RACK1, RAD21, RAD54B, RAN, RANBP1, RANBP3, RAP1GDS1, RARS1, RARS2, RBBP5, RBFOX2, RBM17, RBM18, RBM33, RBM4, RBM6, RBPMS2, RC3H2, RCC1, RCL1, RCOR1, RECQL, RFPL4B, RFX7, RICTOR, RINT1, RMI2, RMND5B, RNASEH1, RND2, RNF169, RNF20, RNF40, RNF44, RNPS1, ROMO1, RPIA, RPL14, RPL15, RPL23, RPL24, RPL3, RPL30, RPL37A, RPL9, RPLP0, RPP21, RPP30, RPRD1A, RPS9, RPSA, RPTOR, RPUSD4, RRAGA, RRAS2, RRP12, RTCB, RTRAF, S100A13, SACM1L, SACS, SALL4, SAMD4B, SAMM50, SCFD1, SCRT1, SCYL1, SEC16A, SEC22B, SEC61A1, SEC61B, SEC61G, SEH1L, SELENOM, SENP6, SEPTIN8, SERPING1, SET, SETD7, SFPQ, SFSWAP, SHOX2, SIN3A, SIRAL1, SIRT7, SIX6, SKA3, SKP2, SLC10A3, SLC25A10, SLC25A42, SLC25A44, SLC35A1, SLC35A3, SLC38A2, SLC38A6, SLC39A7, SLC39A8, SLC39A9, SLC7A5, SLC7A6, SLC7A6OS, SLC8B1, SLC9B2, SMAD1, SMC1A, SMC6, SMCHD1, SMG5, SMIM29, SMN2, SNAPC1, SNAPC3, SNRNP35, SNRNP40, SNRNP48, SNRNP70, SNRPD1, SNRPD3, SNRPF, SNRPG, SNX10, SNX12, SNX17, SNX24, SON, SP1, SP2, SPART, SPATA22, SPINDOC, SPOUT1, SPRED2, SRCAP, SRP14, SRP19, SRP54, SRP68, SRP72, SRP9, SRPRB, SRRM1, SRSF10, SRSF11, SRSF7, SSR3, SSRP1, ST6GAL1, STEAP3, STIL, STK11, STMP1, STRAP, STRIP1, STT3B, STX18, SUCO, SUOX, SUPT4H1, SUPT5H, SUPT6H, SUPV3L1, SURF6, SUZ12, TADA2B, TAF1, TAF10, TAF12, TAF2, TAF6, TAF6L, TARS1, TBC1D12, TBC1D7, TBL3, TBPL1, TCERG1, TCF7L1, TELO2, TET2, TEX10, TFAP4, TFE3, TGIF1, TGIF2LX, TGM2, THOC3, THOC7, THRAP3, TIMCC, TIMM13, TIMM22, TIMM23B, TIMM44, TIMM9, TLCD3A, TLK2, TM9SF4, TMA16, TMEM115, TMEM14B, TMEM161B, TMEM208, TMEM223, TMEM242, TMEM52, TMSB10, TMX2, TNPO3, TOE1, TOM1, TOM1L1, TOMM22, TOR1A, TP53, TP73, TPR, TPX2, TRABD, TRAF3IP2, TRAPPC10, TRAPPC11, TRAPPC4, TRIM41, TRIT1, TRMT10C, TRMT112, TRMT1L, TRMT5, TRNT1, TSEN2, TSG101, TSN, TSR2, TSTD3P, TTC1, TTI1, TTK, TUBD1, TUFM, TULP4, TXNDC17, TYW2, U2SURP, UBA2, UBA6, UBAP1, UBE2I, UBE2L6, UBE3C, UBL5, UFC1, UFSP1, UGDH, UNC45A, UQCC4, UQCC5, UQCR10, URB2, URM1, USB1, USE1, USP32, USP5, USP51, USP7, UTP18, UTRN, VAMP3, VARS1, VARS2, VAX2, VCF1, VDAC3, VMP1, VPS29, VPS37A, VPS39, VPS51, VPS53, VSIG10, WASHC5, WBP11, WDR1, WDR18, WDR26, WDR27, WDR3, WDR5, WDR55, WDR7, WDR77, WDR81, WDR82, WDTC1, WIPF1, XPO1, XPO4, XPO5, YAF2, YARS2, YIF1A, YIPF1, YKT6, ZBED1, ZBED4, ZBTB38, ZBTB7A, ZCRB1, ZDHHC7, ZFAT, ZIC3, ZIC4, ZKSCAN1, ZKSCAN8, ZMPSTE24, ZMYM1, ZNF14, ZNF16, ZNF281, ZNF334, ZNF335, ZNF345, ZNF438, ZNF469, ZNF470, ZNF483, ZNF585B, ZNF594, ZNF600, ZNF613, ZNF644, ZNF653, ZNF669, ZNF683, ZNF695, ZNF696, ZNF706, ZNF740, ZNF750, ZNF81, ZNF853, ZNHIT1, ZNHIT6, ZRSR2, ZW10
These are: Genes whose depletion leads to accumulation of cells in lG1 (pVal < 0.05) in K562 Repogle et al., 2022 reanalyzed with Velocycle from Lederer et al., 2024 Source: TableS4_PerturbSeq.xlsx.
Set name: PULVER_FOREY_PERTURB_ACCUMULATION_LG1

306 genes: UQCC1, SF3B4, ZNF773, ZNF524, MIPOL1, CAPZB, CYBRD1, RRP36, RCC1L, KLHL20, CLPP, TMEM134, DYNC2I2, ATAD2, CFDP1, PSMA1, TIMELESS, CD164, OTP, BAD, UBE2D2, RBM39, NR1D1, TOMM6, ZFP57, PFKFB2, PDCD2L, RAB28, NAGA, SLC30A5, PASD1, CCDC167, NUP93, USP40, SNRNP25, NSRP1, SCAF4, OLFML3, ZNF99, CDC42SE2, SSNA1, SCARB2, DYNC1H1, BCL2L11, U2SURP, ZSWIM8, ZBTB1, USP49, PSMG3, SNX9, ZUP1, ZDHHC24, ZNF83, MCU, ZNHIT2, SPATC1L, ETV6, TNRC6A, H1-10, MARS1, PPP3CA, HUS1, TALDO1, TMEM185B, ACTR10, RXRG, FOXN1, PPIL4, ACTR1B, HINT1, ZNF565, RUVBL1, SRSF7, DCTN2, APRT, POC1B, TFAP2E, PWWP2A, DOK1, CDK12, TIMM50, PHF3, SCML4, ZNF200, TICRR, PAXIP1, ANGPT1, PRDM5, MCM5, BRD1, CEP78, PITPNB, RNF103, ESX1, GPD2, WDR11, KIFC1, KLHL17, CCDC18, GNB4, ATOH8, NUP85, BRMS1L, DENND10, ANKLE2, EPHX1, SAR1B, MRPL46, COP1, CREB3L4, AUP1, NLN, KLF2, ZNF7, PBX1, URB1, SRBD1, ONECUT3, ZFHX3, NBN, APOO, LACTB, CARM1, ENOPH1, GEMIN6, RBM3, ILKAP, PHYHD1, LMAN1, FKBP1A, UHMK1, COBL, PUF60, RTN3, NUP188, NHLRC3, PHRF1, TBCB, YBX2, SURF4, AMMECR1, SAMHD1, RAD51, RNF115, NDC1, SPDL1, RAB27A, DDX5, FAM229B, LIN37, ATRIP, H2AC1, FKBP14, UBE2K, TTC31, NR0B1, IPO4, DAG1, CTPS2, SH3GL1, GPKOW, FOXC1, TMEM164, ZNF233, FBXW7, ZFYVE21, DCAF7, BCL2L1, FBXO45, AP2A2, PIF1, ICE1, SNRPE, GTF2F2, YJEFN3, SACK1D, RHOXF2, ORC2, ZNF536, ALKBH4, ARMC1, KRCC1, LYRM1, YY1, ATF3, TMEM147, ALDH4A1, RNF113A, DHX16, AFF4, CDCA7, CTSL, ZNF221, RCN1, FOXD4L1, MFGE8, NKAP, RPP25L, ZNF446, TSPAN14, DCTN3, BLTP3B, SNAP29, UBE4A, SORD, SPAG9, ATR, SMG1, KCMF1, PIGU, PMM2, TUBA1C, GMPR2, TAF9, TBCE, BARX1, LSM3, FBRSL1, SLC12A5, PNPLA4, ALDH5A1, UBIAD1, FOXL1, TYW1, FAM217B, GGA1, POC1A, DBF4, CCDC97, ZNF664, SERHL2, CCNL1, DR1, RARA, NAA16, TRIM44, CWC15, CCDC144NL, ZNF671, GPATCH1, HPF1, TXNRD2, TNFAIP8, RPUSD1, NRDE2, ZNF326, SDF4, UBN1, BCKDK, DCTN4, AAK1, KLHDC3, ADAT1, NELFCD, KIAA0513, NEK7, FRA10AC1, DDX49, ODF2, SLC37A1, ZNF728, ZNF880, MAPK1IP1L, TPST2, ZNF418, NUCKS1, INSM2, WWP1, RTCA, NOL12, TNPO3, ZNF746, DYNC1I2, DONSON, STT3A, GMPPB, PABPC4, FKBP3, ZNF662, PLEKHF1, CCDC116, POLR2I, ZNF366, AGPS, DSCR4, TNIP1, PEX2, TRIM58, NCOA5, CCDC174, RAD51C, ZNF595, PPHLN1, CENPE, ZNF217, SYNJ2, PLIN3, PIP4K2B, CBS, RNF41, CHCHD2, POM121C, EDEM2, ASCC2, MCM3, HCFC1R1
These are: Genes whose depletion leads to accumulation of cells in M/eG1 (pVal < 0.05) in K562 Repogle et al., 2022 reanalyzed with Velocycle from Lederer et al., 2024 Source: TableS4_PerturbSeq.xlsx.
Set name: PULVER_FOREY_PERTURB_ACCUMULATION_M_EG1

516 genes: PLXND1, PIK3CD, KDM1B, SS18L2, AP2S1, HOOK3, RPS24, EIF4A1, UPF1, CCDC78, CYCS, STUB1, GOPC, TOR3A, POU1F1, TRIM59, ZKSCAN2, PNKP, NDUFB9, XRCC5, HCLS1, GLI3, DCP1A, SLC17A5, PAGR1, TAB3, KAT7, SCO1, IMPACT, ASXL1, EXTL3, CLCN2, DTD1, PDSS2, ZNF92, ONECUT1, ZNF679, PAK4, VPS11, ZNF668, ZFP36L2, BAZ2A, PIGH, GATC, H4C3, NXT1, SERP1, GNL2, ATP6V1E1, SOX13, ZXDA, RRM2, POLD2, RTL8C, ATIC, STAT5B, GTF3C1, SLC10A7, UQCRQ, XRN2, EZH2, NEDD8, TNXB, CCDC142, TSR2, NUDCD1, RTN4, RC3H1, PET117, IFI27L2, TSPYL2, CNTRL, SREK1, PTPN4, HYCC2, CYSTM1, KRABD3, DNTTIP2, FASTKD5, PPP1R2, ZNF621, UBE2O, SEZ6L2, LAMB2, CREB3L2, FBXL13, PITPNA, VRK1, ATXN2, RPS10, SLC50A1, ATP6AP1, COX7B, NKX1-1, HBG2, HDHD5, C14orf119, TUBB3, LNPK, SLC1A5, EDEM1, ZNF684, VPS45, HOXC12, IFT54, MAP2K1, INTS15, ARHGAP19, ISY1, PKNOX2, LIN9, FAF1, GFOD1, CEBPZ, NVL, BBS1, ZNF699, FAM135A, PRRX2, SETX, PFKP, AQP3, ZNF726, FTL, ASF1A, RUNDC1, TBC1D1, MRM3, CIBAR1, TMX3, DIP2A, GEMIN8, PBX1, POLQ, PBK, ZNF528, GPATCH8, STK11IP, NAP1L1, PSMC3, C6orf89, LSM11, TRIB2, ENY2, PCBP2, FBXO3, WASHC4, PNPLA2, L3MBTL1, ALKBH7, RRP7A, SLC2A11, GLOD5, SFXN1, UBE2M, OLA1, MTA1, LACTB2, SOX10, UBE2L3, AP3S2, RCBTB2, GUF1, DRC8, SOX18, TUBGCP6, ZBTB44, CSTB, METTL2A, RPL34, ARHGAP5, TNFRSF10A, GKAP1, NOL11, ELMOD3, VEZF1, MTHFD2, XXYLT1, KIF18A, VMA12, SLC35G2, ZSCAN1, NHLH2, ARHGAP6, NHERF2, SHMT2, CASP2, CHD3, FBXO42, TMX1, PLEKHH3, OTUD6B, CPSF3, NRF1, NAA30, EBF4, WIPF2, IFNGR2, ARPC1B, DHODH, IDI1, AAR2, MYLK3, SEC23B, VAMP4, SELENOH, RFC2, ZC3H13, MRRF, MVD, NDUFB8, UTP20, GPAA1, C9orf85, POLR1F, NUDT2, FKBP9, DTYMK, VPS26B, PPP3CB, GPSM2, UXS1, APOBEC3G, EDARADD, FBXO4, TTC9C, PTPRA, NRROS, TMEM168, USF2, HSPH1, TESC, SREK1IP1, TBC1D31, DDB1, B9D1, PSMG4, MYRF, SMARCA2, VMA21, NDUFA9, GSKIP, ZCCHC17, ENTPD4, ZRANB2, SETDB1, DYRK2, P2RX4, USP30, ZNF75A, RNASE1, RFC1, TOB1, EPPK1, STARD3NL, FKBP11, TRIM4, ZNF749, ORC5, HSP90AB1, ACY1, HS2ST1, BLVRB, ZC3HC1, RPL23A, RRN3, TXN, VPS26A, OCEL1, ACTR3C, ZNF304, PRKX, CITED1, SNW1, KLHL17, MXD4, H2BC13, NSA2, EXD3, NAE1, ZFP69B, ZNF71, TOP1, SEMA4C, VAMP3, PKIB, NR1I2, MGAT2, IBA57, TKT, RPL5, ARCN1, CUL3, SLC2A8, CHMP4A, VAT1, SREBF2, CTAG2, RPP14, RABAC1, IWS1, ARID1A, ACAT2, UBN2, MBOAT2, POLD3, RNF26, TLE3, OR4K1, ZC3H11A, STXBP5, NMT1, SAP130, USP13, SPTY2D1, METRNL, GCDH, SRRT, STARD10, DHX36, SYNCRIP, ZNF804B, RPS3, CD226, ARHGEF25, CCNK, LRRC47, GCLC, CCNA2, RALGDS, CTTN, H2BC11, GLYR1, SLC25A16, NTHL1, SCAI, NOSIP, GOT1, ATP13A1, GRB2, BMP2K, SLC48A1, RFC4, POU5F1B, COX7C, DDX51, CIAPIN1, OPLAH, ARPC5, RBL1, SMIM14, ATG7, POLR1D, ZNF414, SOCS4, RBM4, POLD1, NEMF, TXLNA, TCOF1, SLC11A2, SLC25A14, ING2, RPL32, SIRT3, ATAD5, SHROOM1, MANEA, NUP35, STX2, SDHA, CHAF1B, UQCRB, MT1F, ZFTRAF1, RIF1, ZNF84, ZSCAN10, TEAD2, TUBA3D, METTL21A, SPRY4, NKX2-3, TAX1BP1, HNRNPH2, CHD4, GPS1, ZC3H18, IL10RB, SAV1, QPRT, CAD, ZNF419, HHEX, RBBP4, RAB4B, AXIN1, ACCS, RFC5, G3BP1, SIX3, CASP8AP2, UGP2, MNT, HOXA2, BRCA1, ZSCAN22, OSR1, COQ2, ZSCAN2, RFNG, MEIS1, GCM1, GPS2, FLVCR1, UBA3, UQCRFS1, SPAG7, CNEP1R1, MAGED2, SEPTIN6, RPL4, NIPAL3, NFRKB, COPG2, ELOF1, NDUFB4, SS18, RABGGTB, EXOC4, TSC1, GATA4, SSU72, RPL31, NCAM2, RPS12, LIN54, ZNF69, ZNF814, PAX2, KNSTRN, ZCCHC9, GSC, FBXL14, MASTL, USP22, MORC2, TAMM41, FLI1, BUB3, RBM7, TOMM34, TRAF4, LARP4B, ARX, AZI2, GPHN, GGPS1, ZBTB17, LRPPRC, CRLS1, MON2, RPS4X, DPY19L4, PCCB, ZNF544, ST3GAL2, EIF4G1, YEATS2, PRKCQ, IMPDH2, TARS3, COA3, RNMT, DBN1, KLF5, QKI, UTP11, LIN37, SLBP, IPO7, MPHOSPH8, C6orf47, LSM10, RPS19, RPL24, GMPS, POLE2, MED20, TMEM165, SYCP2, SWI5, NMI, PFDN4, TIGD5, TAF1A, ZNF618, ZNF599, ACTR8, NMU, ZNF451, TMEM258, NAP1L4, TAOK3, UCHL5, SDHC, FKRP, HDLBP, ATP6V0B, CELF1, CDC16, RELN, RPS6, MEIS3, SNRPA, SKI
These are: Genes whose depletion leads to accumulation of cells in S (pVal < 0.05) in K562 Repogle et al., 2022 reanalyzed with Velocycle from Lederer et al., 2024 Source: TableS4_PerturbSeq.xlsx.
Set name: PULVER_FOREY_PERTURB_ACCUMULATION_S

580 genes: AAR2, AATF, ABCE1, ABHD6, ACOT7, ACTR10, ACTR2, ADAM10, ADAT3, ADNP, AFG2A, AGO1, AHCY, AKAP1, AKIRIN1, AKT1S1, AKT2, ALDH1B1, ALDOA, AP1G2, APOBEC3C, AR, ARFGEF1, ARHGAP5, ARHGAP6, ASB1, ASCC2, ASH1L, ATAD3B, ATOH1, ATP13A1, ATP1A1, ATP2B4, ATP5F1D, ATP6AP1, ATP6V1G1, ATP6V1H, ATR, ATRIP, AXIN1, B2M, BABAM2, BANF1, BAZ1A, BCAS2, BCORL1, BCS1L, BGLAP, BMP1, BRAP, BUB3, C6orf136, C8orf82, C9orf85, CABIN1, CAMLG, CAMSAP1, CARF, CARM1, CBX6, CCDC125, CCDC167, CCDC18, CCDC6, CCDC86, CCNB1IP1, CCNC, CCND3, CCNF, CD53, CDC16, CDC25B, CDIPT, CENPE, CENPT, CEP78, CFAP251, CHAF1B, CHMP6, CINP, CMTR1, CNOT2, CNOT3, COG1, COIL, COPS6, COX15, CPAP, CPSF3, CPSF6, CREB3L2, CREBBP, CRYZL1, CSE1L, CTCF, CUL1, CWC25, CXXC1, CYB5B, DAD1, DBF4, DBF4B, DBN1, DCTN2, DDX41, DDX6, DENND5A, DENR, DHODH, DHPS, DHRS2, DHX15, DLD, DMBX1, DMRT3, DNAJB6, DNAJC19, DNLZ, DNTTIP2, DOLK, DONSON, DPAGT1, DTL, DYNLL2, DYRK3, EEF2, EIF2B5, EIF3E, EIF3H, EIF4A1, EIF4E, EIF4G1, ELMOD3, ELOB, ELOF1, EPRS1, ERCC2, ERP44, ETV4, EVL, EXOSC3, EXOSC6, EXOSC8, EXTL3, FAM120C, FAM131A, FANCB, FARSA, FASTKD5, FBXO21, FEZ2, FGFR3, FKRP, FOS, FOXN2, FRG2, FSAF1, FUBP1, FUBP3, FUT1, GAB2, GALNT12, GEMIN8, GET3, GFER, GGPS1, GINM1, GINS1, GINS2, GINS4, GLYR1, GNA13, GNL1, GNL2, GPN1, GPN3, GPRC5C, GSC, GTF2A2, GTF2E1, GTF2H1, GTF2H4, GTF3C1, GTF3C2, GTF3C3, GYPC, H4C11, HAMP, HARS1, HAUS8, HBG2, HBS1L, HELQ, HEMGN, HERC1, HGS, HJURP, HNRNPD, HNRNPM, HNRNPUL2, HOXC12, HOXD8, HPS3, HSCB, HSP90AB1, HSPA9, HUS1, ICAM2, IDE, IGFBP4, IGSF8, IKZF2, ILRUN, INF2, INTS2, INTS3, INTS7, IPO7, ISY1, JRK, JTB, KANSL2, KCNK5, KLF8, KLHL17, LCE1C, LEPROT, LIN37, LIPT1, LRRC37B, LSG1, LSM6, LYZ, MAD2L1, MAD2L2, MAN2A2, MAP2K1, MAP3K8, MAP4, MAPRE3, MAST1, MCEE, MCM10, MCM2, MCM3, MCM4, MCM5, MCM6, MDN1, MED10, MED11, MED12, MED13, MED14, MED17, MED19, MED20, MED22, MED30, MED4, MED6, MED7, METAP2, METTL17, MGRN1, MIB1, MIS18BP1, MLLT6, MMP17, MMS19, MOB3B, MOB4, MPPE1, MPV17L2, MRPL13, MRPL54, MRRF, MSANTD4, MTA1, MTBP, MTCH2, MXRA7, MZT1, NAA20, NAA25, NAA38, NAMPT, NANOGNB, NAP1L4, NASP, NCBP2, NDUFAF6, NDUFB4, NECTIN2, NEDD1, NEDD8, NELFA, NELFE, NFAT5, NIFK, NLE1, NMU, NR4A3, NSD3, NUDCD3, NUDT21, NUMA1, NUP35, NUP37, NUP54, NUP85, NUP98, NVL, OCEL1, ONECUT2, OR2T29, ORC1, OTP, OXNAD1, PA2G4, PABPC4, PACS1, PARVB, PAX1, PAX2, PDGFA, PDPK1, PDS5B, PEDS1, PFDN1, PFDN2, PGAM1, PGGT1B, PGP, PHB2, PIAS4, PIGO, PIK3C3, PIM2, PIP5K1A, PKN3, PLD1, PMM2, PMPCB, POLG2, POLR2B, POLR2M, POLR3B, POU2F1, PPA1, PPAN, PPFIA1, PPP2CA, PRKAR2B, PRPF39, PRSS57, PRUNE1, PSKH1, PSMA3, PSMD4, PTDSS2, PTER, QKI, R3HDM1, RAB14, RAB22A, RAB4B, RABGGTA, RAC3, RAD21, RAD51, RAP1GDS1, RBBP4, RBBP5, RBM15, RBM17, RBM4, RBM7, RELN, RFC2, RFC4, RINT1, RNF114, RNF40, RNH1, RPAIN, RPAP1, RPL18, RPL19, RPL22, RPL24, RPL26, RPLP2, RPS10, RPS12, RPS6, RPUSD1, RRN3, SACK1G, SAMM50, SCNM1, SDAD1, SDC3, SDHD, SELENOK, SERPING1, SESN1, SF3B3, SFXN1, SH3GL1, SHMT2, SIN3A, SIRT6, SKA3, SKIC8, SKIL, SKP2, SLC1A5, SLC25A21, SLC39A9, SLC4A2, SLC8B1, SLX4IP, SMARCD1, SMC1A, SMUG1, SNRNP35, SNRNP48, SNRNP70, SNRPA, SNX8, SOCS4, SORT1, SOX15, SP7, SPARC, SPATA22, SPATS2, SPDL1, SPINDOC, SREK1IP1, SRP9, SRRT, SSRP1, ST7, STEAP3, STIL, STK35, STMP1, STOM, STRAP, SUCLG2, SUPT20H, SUPT5H, SUPT6H, SWI5, TAF1, TAF2, TANGO6, TBC1D5, TBCE, TBX1, TCEANC2, TCERG1, TEKT4, TESC, TEX10, TFG, TGIF1, THEMIS2, THOC3, THOC7, THRAP3, THUMPD1, TICRR, TIMCC, TIMM17B, TM9SF4, TMCO6, TMEM161B, TMEM209, TMEM245, TMEM50B, TMX2, TOB1, TOE1, TOM1, TOMM22, TOP3A, TOPBP1, TPR, TPX2, TRAM2, TRIM24, TRIT1, TRPV2, TSG101, TSPAN14, TSR2, TTF2, TUT4, TVP23C, U2AF1L4, U2SURP, UBAC2, UBE2I, UBE3A, UBP1, UBQLN4, UIMC1, ULK3, UQCC4, URB1, USP14, USP19, USP3, USP53, UTP18, VAMP3, VARS1, VCF2, VDAC3, VEZT, VMA12, VMP1, VPS29, VPS37A, WASHC5, WDR1, WDR54, WDR55, WDR7, WDR89, WEE1, WIPF2, XPO1, XPO4, XRCC3, YJU2, ZBED1, ZBTB25, ZBTB32, ZBTB44, ZBTB9, ZC3H13, ZC3H7A, ZDHHC7, ZFP91, ZFTRAF1, ZFYVE27, ZGPAT, ZKSCAN2, ZMAT1, ZNF143, ZNF160, ZNF217, ZNF222, ZNF233, ZNF257, ZNF277, ZNF334, ZNF335, ZNF354C, ZNF391, ZNF461, ZNF549, ZNF574, ZNF586, ZNF629, ZNF674, ZNF695, ZNF714, ZNF717, ZNF785, ZNF835, ZNF853, ZNF865, ZNF92, ZNHIT6, ZSCAN18
These are: Genes whose depletion leads to accumulation of cells in G1/S (pVal < 0.05) in K562 Repogle et al., 2022 reanalyzed with Velocycle from Lederer et al., 2024 Source: TableS4_PerturbSeq.xlsx.
Set name: PULVER_FOREY_PERTURB_ATTRITION_G1_S

535 genes: TMEM135, CTAG2, LRPPRC, RRS1, NUP160, PKLR, DOK1, IQGAP2, S100A6, PMF1, CIAPIN1, ITM2A, MRPS34, FARSB, ROMO1, TRRAP, WSB1, BCL6B, DOHH, LARP4B, SRP9, DCAF5, OXA1L, KIFC1, SFXN2, TTI1, MRPL39, C1orf174, DPF1, LITAF, TIGD6, POLR3C, PTCD1, RFC1, TYW2, GSTO1, HOMER1, PCMT1, DERL1, RANBP9, DNAJA3, TMEM68, MRPL46, EIF2B3, SLC40A1, GRHL3, ZNF565, TTC27, POLR3D, JPT1, EXOC5, TRIM25, INTS3, DBR1, CACYBP, TKT, SHARPIN, ORC2, CHST2, MECOM, FOXD1, MED12, EXOSC8, EPAS1, PBRM1, ZNF749, GET3, NDUFB1, ZCCHC17, CFLAR, NDUFC1, IPPK, ETAA1, GPATCH3, SNRNP40, RNF207, LSM11, SNX17, QTRT2, MSH5, DUS1L, FAM89B, RNF145, P4HA2, STAT5B, PLPBP, POLG2, STXBP3, BLOC1S3, HSD17B12, ZNF488, CENPP, DERL3, TBX21, RNF123, C3orf38, DKC1, CEP57, FOXK1, PAQR4, MRPL37, ICAM1, SERPINH1, PEX2, ARHGEF25, WDR75, RMND1, TNFRSF10A, BTAF1, IFNGR2, EIF2B5, ATP2B4, MOB2, POC1A, WDR77, CHIC2, ATF2, LONP1, RPTOR, DHRSX, UTP23, RRP9, NAA25, SNX10, PRMT3, FHL2, IPO13, CHPT1, FRA10AC1, NDUFB8, BARX1, COMMD8, CLCC1, MBOAT2, RAB3IP, C19orf12, TIMM23B, TRAPPC11, WAC, BABAM1, PHB1, GOLM1, AATF, EHD4, ENPP3, RBM4, KCTD13, MED10, HES4, ABHD8, SLC35E1, POPDC3, ECD, RNF26, ZNF414, ATF7IP, MLF2, ATRIP, EIF1AX, INF2, NDUFB3, CBY1, HACE1, BTG3, CXorf38, PIP5K1C, METRNL, RIOX2, LMAN2L, RBM18, SELENOM, ARHGAP18, MCTS1, TM9SF3, ERF, IMMT, SLC60A2, AP2S1, NDUFAB1, PRSS16, EIF3H, SPTBN1, NOP16, MRPS35, ZNF683, SRP72, STARD10, GCSH, SDR39U1, EXOSC2, RICTOR, HSPA9, MRPL24, SLC11A2, GIGYF2, SFPQ, ZNF536, FBXO3, TUBGCP6, ATL3, PAICS, PARL, STXBP4, SEC24C, TIMM44, CCDC144A, EIF4E, GRB10, CEP164, USP30, CLDND1, SS18L2, ETV4, SPIB, HOXB3, ACOX1, EGLN2, PHOX2A, CYCS, SNX24, NSRP1, CCDC116, PTPRH, MAGEA9B, NUDT15, NUDT4, MED30, CELF1, VRK1, TMT1A, ZDHHC4, GET4, TELO2, SRSF11, REX1BD, ZNF827, CEBPG, ICE1, GDPD5, ABHD11, CCNA2, FTSJ1, SRXN1, TMEM39B, EXOC4, ATP5F1C, TMEM14B, TAF13, LGALSL, C17orf58, MED19, HSPH1, PI4KA, FAM117A, ZNF154, PRPS2, MRPS22, PET100, SMC1A, NDUFB9, DDX39B, CARHSP1, AP1B1, YWHAE, GADD45GIP1, RAD21, CPNE1, DHX34, TTC14, UBE2D3, PRDM16, RPP30, ATP5ME, SSR3, PHF7, KAZALD1, HECTD1, POM121C, ECPAS, ENTPD6, ITCH, RNF208, IFT46, ZNHIT3, CCAR1, ZNF90, DHDDS, INTS2, RRAS2, CCND3, PPP2R3C, INO80B, DCP1A, DENND4C, LANCL1, HSPBP1, SLC25A14, TUBB2B, FKBP9, GTPBP3, CLU, DYNLT3, GPD1L, NCOA5, NDUFB2, NELFE, FOXN4, SPTY2D1, LTF, FASTKD4, SNAPC1, VAMP3, MRE11, MRPS12, GEMIN5, SSBP1, PBX1, CYSTM1, TRPC4AP, TMEM258, MYBBP1A, PAX9, GRAP2, MORN1, TRMT11, HEATR1, TRPS1, SS18, PFKL, COMMD9, SLC25A16, DDX20, BAZ2A, ZSCAN20, PLAUR, DHX57, MOSMO, SOD1, MOB4, AHSP, PTRHD1, OR7A10, USP40, RAP1GAP, CES2, RBM19, NUCLEOLIN, INTS8, SIVA1, SSBP4, TENT4A, TBL3, RPS6, TPR, PSMD7, ZBTB17, UQCRQ, TGIF2LX, SLC39A9, ZNF41, GFER, PPFIA3, GRPEL1, KLF4, ZNF587, SEPTIN8, RIC8A, CMTM4, COG4, ZNF519, GLRX5, NETO2, FUNDC2, USP15, BAIAP2L1, HNRNPUL2, NMU, TUBD1, HOXB9, MIER1, WDR3, COX11, ZDHHC19, PTCD2, WDR83OS, OTUD7B, TSR2, RPP14, PLOD1, FOXI3, PHOSPHO2, HECTD4, CEP55, HYLS1, RAB11A, LSG1, NSMCE1, EIF2B1, DDX55, H4C3, UQCR10, GLI3, VPS26B, EEFSEC, GRHL1, SAMM50, TRIM59, DDX21, NACA, POLR3G, MRPL41, OR4N2, UBA6, ELF4, LMNA, POLR1D, ZFYVE16, RIF1, KAT7, ZNF514, CIP2A, TACO1, CTSF, TTC33, PSMD13, TPST2, PGM3, C2orf76, ATG16L1, POP4, EMP2, RHD, ALG11, HIKESHI, CARD11, EIF3A, MBD1, VAX2, EXOSC9, FDX2, YES1, FZR1, UNK, TOMM22, POLR3B, ENOPH1, ZNF518B, CDKN2AIP, MRTO4, YBX2, ANKMY2, MEA1, TAF6, ZNF676, ANXA1, GFM1, DRG2, CHMP6, SEPTIN6, POLR3K, SEC61A1, RINT1, CPD, PSMC2, NAA15, ALMS1, ESYT2, UTRN, PSMG4, BET1L, GOLPH3, CNOT10, ARL14EP, PIGK, WDR26, PLCD3, CMC4, CEP72, BPGM, SUPT6H, ZNF528, TFE3, CIAO2B, ZNF607, GJA3, SPART, SSU72, RNF13, UFSP2, PDLIM7, NIT1, COPB2, JAGN1, PRPF8, SACM1L, GPR180, GM2A, AAR2, DNASE1L1, STT3B, CDK2AP2, CYBA, ERG28, ZRANB2, KRT18, SPAG7, SRP68, HLA-B, XPO1, MARS1, LIN9, NUFIP1, HYCC2, SLC35G2, NR0B1, ZNF157, TRMT112, TDRKH, HEXIM2, AEN, TRMT10C, PDRG1, STYXL1, PHB2, ATP6V0D1, ENSA, TEC, ZNF33A, ABCC10, HSPA14, COG7, ZNF654, NEURL4, ERMAP, RECQL5
These are: Genes whose depletion leads to accumulation of cells in G2/M (pVal < 0.05) in K562 Repogle et al., 2022 reanalyzed with Velocycle from Lederer et al., 2024 Source: TableS4_PerturbSeq.xlsx.
Set name: PULVER_FOREY_PERTURB_ATTRITION_G2_M

Publication: Pulver C et al., PMID 40555235
Datasets: GSE280595
Abstract: Transcription regulation during the cell cycle is crucial for ensuring genes are expressed at the right time and in the correct amounts, coordinating key processes like DNA replication, mitosis, and cell division. In our study,
